West Nile Monocyte-Derived Dendritic GSE136342 1
Homo sapiens, Enrichr library RNAseq Automatic GEO Signatures Human

Study: GSE136342
Set type: genes differentially expressed between conditions of a GEO RNA-seq study

Up-regulated or higher (250):
TRIM5, SAMD9, RSAD2, IL4I1, RTCB, IFI27, APOL6, SOCS1, CHCHD7, GNB4, CD38, STX17, AIDA, IL7, NIBAN1, STAT1, DRAP1, PATL1, IFI44L, EPSTI1, B3GALNT1, GBP4, USP15, PFKP, PSMB9,
NUB1, NAGK, MFN1, APOL3, ZNFX1, TRIM22, SHFL, STIMATE, CASP1, STOM, TOR1B, ATF5, STAT2, RUMY1, IFITM1, CHMP5, EDEM1, HESX1, PDGFRL, CD207, MYL12A, XRN1, BAZ1A, PSMB8, NLRC5,
MASTL, TLR3, CALCOCO2, RBMS2, WARS1, RAB8A, IL15RA, EFNA1, KLF6, ZBP1, CERKL, TLE5, OAS3, SP110, IRF9, OPTN, GBP3, NT5C3A, PPM1K, BMPR2, CCR5, KARS1, CD40, WIPF1, IRF5,
MVB12B, TRIM31, LILRB4, RP11-195B21.3, MX1, OSBPL1A, KIAA0040, ETV7, TNFSF10, XAF1, SLC27A3, PARP9, OAS2, MICB, AIM2, NMI, RTP4, IFI6, SP100, OAS1, IL10RA, SIGLEC1, ISG20, CKB, RERE,
IFIH1, MRPL40, BST2, DYNLT1, DDX60, KIAA1671, MX2, CNP, APOBEC3F, IFI35, FPR3, PARP12, TNFRSF11A, SRGAP2C, TRIM21, IFIT1, CD86, PSME2, LILRB1, TRANK1, IFITM3, SERPING1, IFI16, HSH2D, SPN,
TAP2, UNC93B1, CXCR2P1, APOBEC3A, CASP8, PLSCR1, CALM1, ANO7L1, RABGAP1L, CARINH, BATF2, HELZ2, CSRNP1, PNPT1, RUBCN, FPR2, BATF3, CD274, VAMP5, CCNH, CMTM6, DUOX1, N4BP1, DENND1B, MCOLN2,
DNAJA1, CFB, CCR1, MT2A, YME1L1, APOL1, NAAA, AZI2, RP11-468E2.4, TRAFD1, ADAR, P2RY6, HPS5, IRF7, DTX3L, DHX58, IFITM2, CD200R1, ISG15, NEXN, IFIT2, RNF213, PML, AXL, GBP5,
UBE2L6, OR52K3P, PARP14, TENT5A, TMEM106A, GCNT1, CXCL10, CFLAR, GMPR, TAP1, DIPK1A, SLAMF1, PALLD, MAP2K6, NCOA7, ELL3, SRGAP2B, UBA7, SIGLEC14, SCIMP, DDX60L, LGALS3BP, GBP1, IFIT3, AGPAT3,
SP140, PPA1, SLC41A2, RBM43, CASP3, IFIT5, CD80, GTF2B, HERC5, TENT2, USP18, CISH, APOBEC3G, SPINT2, IFI44, BLZF1, CCL17, BRIP1, JUP, EPB41L5, TDRD7, EIF2AK2, CBR1, LAP3, PPP1R18,
MYD88, TRIM34, LY6E, CXCL11, LRRC8C, PTPRO, TRIM25, GBP1P1, CMPK2, ANKRD22, SRGAP2, UBE2Z, ARL6IP6, RIGI, SLFN12L, SSB, TGM1, SAMD9L, ZNF618, RUNX3, NIPSNAP3A, PSME1, SPATS2L, OASL, HERC6

Down-regulated or lower (250):
ATP5MC1, COMMD3, QPCTL, SF3B5, IFRD2, LDHD, SGMS2, BCKDHA, PTGR1, IMMP2L, ALDH3A2, MRTO4, PINK1, CEBPB, MORN2, SLC67A1-AS, MRPL51, SLC11A1, DOK3, RPS6, ZNF222, MEP1A, ADK, SGK1, MRS2,
TMEM14B, TMEM138, NPM1, DPYD, CTD-2583A14.9, CYP27A1, CHI3L1, ZMIZ1, NDUFA13, ZSWIM8, AGAP3, IMMP1L, CA2, SORL1, FTH1, LYPLAL1, TRAPPC2L, HAUS8, CRNKL1, COX18, DPCD, GCLC, NDUFAF6, ACAT2, SLC12A2,
CZIB, ECE2, KLHL24, ADTRP, SRD5A3, INSR, LRRC37BP1, TNFRSF1B, GSTM3, BCAS2, VPS13B, SH3BP5, SLC37A2, GNPTAB, PHF20, FMC1, HLTF, INSIG1, SPRING1, ECHDC1, FOXRED2, CYP1B1, LTA4H, TMEM41B, CLEC5A,
CACUL1, BEND3, COMMD3-BMI1, CTC-435M10.3, C12orf57, TCEAL9, CHDH, SLC25A40, STRADB, SAMM50, DCDC2, MEIKIN, GON7, SC5D, DYNLT2B, HACD3, BEST1, EBP, VPS53, ST18, LAGE3, TIMM10, KYNU, BTD, PDGFC,
FAH, THYN1, NDUFB9, ASPHD1, PARP16, MT-ND4, C3, C19orf48P, PTTG1, ITPRIP, NPL, WDR37, TIMM21, PTPN22, HSD17B4, PHAX, INIP, TBC1D2, ZNF529, PNKD, EIF3L, DAB2, CYB5A, ZFP36L2, ZNF182,
PABPC4, GNPDA1, LYRM7, NARS1, KLHL8, SRGAP1, FH, NDUFS8, CDK5RAP2, SFXN4, TCEAL4, MRPS27, MRPS7, PCBD1, ACO1, SUMF1, IMPDH2, RPGR, TMEM38B, LETM1, ACOX2, WHR1, NUDT9, NUMB, DCAF13,
IARS1, ST20, SEC22B, CERT1, TSC22D1, ATP5PB, ZNF397, DDB1, MT-CO3, SLC16A6, POP5, THADA, AKR1C3, MTATP6P1, SLC16A1, DMAC1, CLMN, ZSWIM7, MITF, GASK1B, ARID5B, AK1, TMEM52B, MT-ATP6, IFNGR1,
MPC2, SVIP, CFAP68, ZNF749, WDR91, CAMK2G, APEX1, POLR1C, DUSP7, MID1IP1, SQSTM1, FIS1, ELP1, BCR, SLC25A5, PAPSS1, BRI3BP, ABITRAM, TTC8, GPD1, IMPA2, BIVM, RAB11FIP1P1, GORAB, HACL2,
COQ9, ATP5MC2, SLC1A3, KCNAB2, EXOC4, ERMP1, TTC3, SUPT7L, CD36, THEM4, CALU, UROD, PLIN2, DUSP10, LDHB, BORCS7, RAB42, FAM107B, ANKRD28, MPP1, CRIM1, CPSF4, TDP2, NSMCE1, ZBED11,
GPAT3, AGO1, LYSET, SDHC, BCAT1, ARHGDIB, SERINC5, XPNPEP3, MEA1, CYB5D2, HTRA4, DCAF1, EXOSC5, PCYOX1, PRKCB, ATP13A3, GGCT, NUDT5, COMMD9, PARK7, PUS3, ZBED3, KIF22, ZNF12, EEF1AKMT1
